Organism: Homo sapiens
Source: Enrichr library LINCS L1000 Chem Pert Consensus Sigs
Set type: genes differentially expressed after treatment with a drug or compound
Resource: https://maayanlab.cloud/sigcom-lincs/#/Download

Up-regulated or higher (247):
ABCC10 ADCY1 ADH5 AHR AKR7A3 ALDH1A3 ANXA10 ANXA6 APEX1 ARG1 ARHGDIB ARHGEF7 ARHGEF9 ASCL1 ATM ATP1A2 BEX1 BHMT2 BICD1 BMPR1A BNC2 BPIFA1 BST2 C2CD5 C3
C7 CA12 CALCA CALCB CAMK2N1 CCL19 CCND2 CDC7 CDC73 CDH19 CDH2 CDH6 CFH CFI CGA CHGB CHI3L2 CHL1 CHRNA9 CLDN10 CNPY3 COG7 COLEC11 COX7C CP
CRP CTSA CXCL13 CXCL14 CYP3A5 DCLK1 DHRS2 DLD DMD DMXL2 DNA2 DNAJA3 DPYS DZIP1 EHD3 ENC1 ENPEP ERBB3 ESR1 EXT1 FAM13B FBXO11 FBXW12 FGA FGL1
FHOD3 FJX1 FLRT3 FN1 FOXJ3 FRMD4A FRS2 GABBR1 GAL GALNT14 GAPDH GGA3 GLDC GNAL GPM6B GPX3 GTPBP8 HABP2 HAL HAMP HELLS HEY1 HOMER2 HOMER3 HOXB2
HOXB5 HOXB6 HOXC10 HSPA8 IER5 IGF1 IKBKE IL1RAP INAVA IPO13 IPO7 IRF8 ISOC1 ITGB1BP1 ITM2A JMJD6 KAT7 KIF1A KLHDC8A KRT23 L1CAM LAMP5 LAP3 LCP1 LDB2
LDHA LDHB LEPROTL1 LGALS3BP MAOB MAP4K3 MATN2 MGLL MIA MOXD1 MPZL2 MRPS16 MRPS2 MSMB MTHFD1 MYH10 MYOF NANOG NAV3 NBPF10 NEFH NELL2 NHERF1 NNMT NOLC1
NOTCH2NLA NPIPB3 NPTX2 NPY1R NR2F2 NUP210 NUP85 NVL OBSL1 OLFM1 OPN3 P2RX5 PAEP PCSK1 PDZD2 PECR PEG3 PFKM PGAM1 PHC1 PIEZO2 PKNOX2 PLAT PLEKHA5 PLK2
PLP1 PMP2 POLR3G PPFIBP1 PPP1R26 PPT2 PRKAR2B PRR11 PSMB8 PTCH1 PTEN PTPRC PTPRN2 PUDP RAB20 RARRES2 RBM26 RBP1 RCAN2 RET RFTN1 RGS4 RGS5 RIDA RUFY2
RUFY3 S100B SALL2 SARAF SCAF4 SCG5 SCNN1A SDHA SERPINA1 SERPINA5 SETD6 SFRP4 SHROOM2 SLC20A1 SLC25A6 SLC26A2 SLPI SMC1A SMS SNAP25 SORL1 SOWAHC SPON1 SPP2 STK10
STS SUSD4 TBL1X TDO2 TFPI2 THAP11 THBS1 THBS2 TIMM9 TMCO6 TMEM176A TMEM176B TRIM14 TRIM22 TSFM TXNDC9 VAMP1 VNN1 ZCCHC24 ZIC1 ZNF160 ZNF587

Down-regulated or lower (243):
AGR2 LTF ANGPTL2 MYCL TM4SF1 VAMP7 EFNB2 EPHB2 MYO5C HEBP2 ANKRD28 CYBRD1 FHL1 ODAM ATF3 GLUL TMC5 CIAO3 F13A1 TGIF1 TIAM1 OLFM4 LYZ EMP1 IDH2
MYLK S100P TMSB15A SRC CFD STEAP1 IL33R GRN ZNF185 KRT15 CHI3L1 KRT81 IFI6 SYNJ2 SERHL2 SLC7A5 AK1 CRISP3 PMP22 RELB DCXR ANXA3 IFT57 POSTN NMU
CLIC3 JUND DUSP1 DDAH2 SELENBP1 ACP5 E2F2 ELF3 MMP7 MMRN1 DKK1 SPAG6 GSN REG1B KRT19 LEFTY1 SPOCK1 LMCD1 CCN2 PERP BIK S100A10 CSTA SOX9 MAP1LC3B
YES1 EFEMP1 CTSZ MLF1 MUC1 CEACAM6 LGR5 JCHAIN ARL4A SLC7A11 ACTA2 ELL2 BTG3 DNM1L SNX11 APOLD1 SCGB1D2 CPA3 CKB GNAS CLGN GCA SLC22A4 INHBB ALDH1A1
SPINT2 IGFBP6 LCN2 GATA6 DYNC1I1 DRC9 PGF TOX3 PXDC1 CXCL2 GPNMB NLRP2 GNA11 AHCYL1 CAVIN2 ATP1B3 STC2 BLVRB NFATC1 NCF4 PF4 ADIRF FGFR3 CDKN1A NCF2
CCL18 WSB2 SPP1 CLDN7 CYCS DEFA6 PSME4 CD9 THBD R3HDM4 KCNN4 TPSB2 MAB21L2 MORC4 CHAC1 DUOX2 CDC20 GABRP EPB41L4B HBD UCHL1 DVL3 RCAN1 KRT13 CD99
STXBP2 IL1RN TNFAIP6 ITGA6 GREM1 PIP5K1B GMPR TPSAB1 MMP12 SH3BP4 CLDN8 G6PD ALDH1A2 RNF103 ALCAM ENPP2 MPP1 TUBB2A DMBT1 DEFA5 PLAU CLCN3 AKR1C3 MAPK13 CXCL3
VTCN1 MXI1 ZNF423 NUPR1 EFHD1 PENK ACKR3 CST3 REG1A TSPAN13 KDM3A NUTF2 DACH1 ABCC5 STIMATE ASNS TMPRSS2 VEGFD SLC12A2 CLDN4 SLIT3 CRAT UBE2S HSPA2 HAT1
ABHD4 REG3A GNG11 GZMB LAMP3 HBB SSBP2 AQP1 ALAS2 FAM171A1 PHF10 PGC FABP6 AUTS2 ANXA1 NFATC3 FABP4 STC1 HPGD RNASE1 ELF5 CNN3 KLF4 KCNJ2 MERTK
NEBL RRAGD STK39 MAMLD1 WASHC3 CEBPG JUNB BCL2L1 PLBD1 TAL1 FUCA1 EHF ABCC1 TFF1 GSTZ1 DPEP1 S100A8 MAPK6

Set: Nicaraven
